Gene set: CPC006 A375 24H-ym-155-0.31
Species: Homo sapiens
Database: Enrichr library LINCS L1000 Chem Pert
Set type: genes differentially expressed after treatment with a drug or compound
Resource: https://clue.io/

Up-regulated or higher (203):
AASS, ABI2, ACD, ADCYAP1, AFF1, AKAP9, AKR1B1, ALDH3A1, ALDH3A2, AP2S1, APMAP, APOE, APOOL, ARC, ARHGAP19, ARHGAP33, ARHGAP35, ARHGEF3, ARID5B, ARL6IP1, ARSD, ATOSB, ATP11A, ATP5F1D, ATP6V0A2,
BAIAP2, BAP1, BCLAF1, BTF3P11, BZW1, C1QA, CACNG5, CALM3, CALU, CCL25, CCND1, CCND2, CCR9, CD44, CDC14B, CEP104, CEP57, CEP72, CEP76, CFH, CHMP4A, CLCNKB, CLIP1, CMAS, CNMD,
CPD, CTBP2, DCAF11, DDX28, DDX31, DICER1, DNASE1L2, DPM2, DTL, DTNA, DYSF, EN1, ENPP1, EPHX2, EPS8L1, ESR1, FAIM, FBXL12, FBXO7, FLJ42627, FOXC2, GABRB3, GPR107, GPR22, HAVCR1,
HEMK1, HIGD1B, HIGD2A, HLA-DRA, HLF, HNF4G, HOMER2, HSP90B1, HSPH1, HUNK, HUS1, IBTK, IGHM, IGHMBP2, IL16, INTS9, IPO7, IRS4, ITCH, ITGB1BP1, ITGB5, ITGBL1, ITM2B, ITPK1, ITSN1,
JAKMIP2, JPT2, KCND3, KCNJ12, KCNK5, KCNQ2, KIF18B, KLHL35, KRT5, L1CAM, LAMB4, LAP3, LHX1, LIMK1, LMX1B, LSM14A, MAP3K7, MAPRE3, MARS1, MELK, MLEC, MYOZ2, NABP1, NEU2, NOSIP,
NOTCH1, NOX4, NPAS2, NPM1, NPM3, NPR2, NPR3, NPTN, NR0B1, NR0B2, NR2E3, NR3C1, NR4A3, NREP, OAT, OGT, OR7A5, PAGR1, PATJ, PAX4, PCNA, PGAM1, PGGT1B, PIH1D1, PIP4K2A,
PLCE1, PNP, PPFIBP2, PPIA, PPP1CC, PRKAG2, PROM1, PTK2B, PTMA, PTPN22, PTPRC, PVALB, PVR, RAD50, REEP5, REG1CP, RENBP, RETSAT, RGS9, RNF19B, RRAGA, SIRT3, SMNDC1, SMYD3, TAF1A,
TANC2, TBC1D1, TCERG1, TCF12, TCP10L3, TCP11L1, TG, TGFB2, THAP9, THY1, TLCD3A, TLL2, TMEM156, TMPRSS3, TRAM2, TXNRD1, UBE2C, UBTD1, UCP3, ULK2, UTP14A, WASHC3, WSB1, WWC2, YRDC,
ZC3H7B, ZNF148, ZNF646

Down-regulated or lower (192):
TRIM2, PCNX4, IDH2, AKR1C1, TOR1A, CREBBP, TFDP1, NGRN, DUSP3, ACSBG1, CSPG4, DBN1, KHDC4, HOXB6, HESX1, FH, CCDC33, OXSM, RAB21, CSGALNACT2, ABHD5, GNPTAB, ATP5MJ, ADD3, MYRF,
ATP6V1D, CD55, STAT5B, APAF1, CACNA1I, ASB1, ATP7A, ELMO1, DOT1L, CABP1, HADHB, ASGR2, HCN2, FPGT, FXR2, ATF7IP, CRB1, H2BC8, PCM1, AMBN, ATXN7L1, CYP1A1, OXCT1, CENPM, C2,
DCTN6, DEGS1, GTF2A1, CUL4B, CD69, IL1B, ADI1, ARL3, GPATCH3, AASDHPPT, CACNB1, ACTR5, CREBZF, ADO, KDSR, CNTFR, ZC2HC1C, ALAD, ETV5, BLOC1S1, EBP, DHRS7B, CCT3, CSNK2A1, LAGE3,
BCAT1, PRKACA, NPEPL1, SATB1, COMT, COL1A1, CASP7, RADX, CYBB, GFI1B, EGFR, ARHGEF40, RTN2, AGGF1, ADCY2, ELAVL1, CD33, FOXG1, DDR1, ADAM20, ACAT1, CHN2, CES3, SRC, EID1,
PTK2, HSD17B12, H2AC8, EMP1, DIAPH1, ADGRB3, CAPNS1, ABCD1, TRIB1, FXR1, CD86, EGR4, TBC1D31, PRKAR1B, PLEKHM1, GADD45A, SACK1E, BFAR, F7, CDKL5, TP53BP2, ABCF3, CD27, CASP3, GAPDH,
CALM1, CUL4A, ZNF395, ACOT7, CAPRIN1, HFE, NFIL3, PLK1, RMC1, DEPDC5, KIF14, AKAP6, CADM4, ITGAE, COL4A6, C2CD2, CTNNA1, CPNE1, GTPBP4, NPRL2, FOXK2, GINS1, COL5A1, DENR, COL10A1,
CALR, ETS2, CCDC28A, DAXX, SCP2, GNB3, CYLD, ITGB5, EVA1B, CCDC28B, CYP3A43, AP3S2, DAAM2, FLOT1, ARHGAP25, DLK2, CRNN, CSNK1A1, ALDOB, CEP97, CCZ1, VCAN, ASAP3, PSME2, LSR,
VPS28, COPB2, BABAM2, BAD, LINC00574, CRYAB, CSTF1, NTRK2, FERMT2, CREB1, HIF1AN, RAB31, CHST3, CYP19A1, ATP5MG, FGFR1, RITA1
